Organism: Homo sapiens
Source: Harmonizome dataset LINCS L1000 CMAP CRISPR Knockout Consensus Signatures
Set type: gene perturbation
Association: gene-gene associations by differential expression of gene A following perturbation of gene B
Measurement: gene expression by L1000 assay

Increased expression (250):
TFF1 GPX2 DNMT3A LCN2 SFRP4 TOX3 S100P NID2 HEPH GCNT3 RBM34 LGR5 CEACAM6 MYB FCGBP CASP10 EZR VIL1 LGR4 KRT20 ENC1 SLC7A7 SCD MYRF AKR1C3
KRT19 TRIM29 REG1A ARL14 GAS6 AGR2 CTSZ TFF3 GAB2 MMP12 PIR SNAI2 SPINT2 MAP7 AMDHD2 ABCG2 TCN1 TGFBR2 CASP1 CXCL11 COMP KLK10 AKR7A2 STX3 PDZK1IP1
ITGA6 NDRG1 PFKL PTGER4 MAST4 COL11A1 SEPTIN11 SLC39A6 CDH17 MUC5B BHLHE41 LGALS4 MYCN NBL1 SLC27A2 GCH1 SPAG1 FGD6 CYP3A5 PKP2 TM4SF20 SLAMF7 IL15RA FABP5 NELL2
NHERF1 ASXL2 DACT1 ACO2 S100A9 MPC2 UPP1 PODXL SLC1A3 ASS1 FBN1 STC1 GBP2 CDH11 SPINK1 MUC4 BIK SERINC5 CKS2 MRPS30 SPINK4 LASP1 AIM2 EPS8L3 MAD2L1
NT5E HIC2 CSTB NNT CALML4 TRIB2 FOSL2 H1-2 PLAU TRH RNF19B SERPINB1 SOX13 FBLN1 PALLD ID3 EPS8L2 HSPA1A PPFIA1 PCSK5 EPHB2 ZC3H12A AEBP1 AOC1 GLS
DDC IL32 MLXIP ANXA13 GPA33 KIAA0930 PFDN4 DCPH1 PHACTR2 CD38 RASIP1 KLK11 GBP1 PRDX4 TOR4A COL16A1 PLPPR3 CA9 FERMT1 KRT16 KDELR3 CKS1B CEACAM1 USH1C MUC2
MYO15B SOX4 SLC12A7 ABCC3 C1GALT1 DUSP11 PSMC6 CHST1 ID2 TP53I3 ELL2 DZIP1 PRR5 P3H2 BIRC3 LAMA3 BSG RPS4Y1 KLK6 DAAM2 OGFRL1 TPP2 TPM4 PYCARD TM4SF1
CCL8 CCND2 RAPGEF3 PDZK1 SPON1 LHFPL2 LAMB3 DSG3 SUMO3 OLFM4 DPP4 IRF4 GGT1 GJA1 MDFIC IGFBP4 FZD5 TNFRSF14 TMEM47 TSPO PPP4R3A UTP18 DOCK9 COL5A1 GABRE
TMEM135 EIF3M MMP3 CALB1 RALB XK SAMD9 PI3 LY6D ITM2C DCTN6 FOXA2 TST CCT6A AKR1B1 FGFR3 IVNS1ABP SMC1A PERP CCDC68 GZMA KLK8 TARS1 KCNK5 MUC13
ILF2 CACYBP FLRT2 CDX1 HSPA9 RHOB GATA6 NFKBIA TENM4 SULT1C2 IL1R2 NMD3 CCNB1 DPEP1 PDK4 CRIM1 EMC2 CENPM CLDN15 MFHAS1 MAGEA3 SERPINH1 ITM2A C1QB STK26

Decreased expression (250):
GNAS, TM9SF3, DNAJA3, NIBAN1, TMSB15A, IFI6, IGFBP5, DEFB1, EIF5A, RAB13, ARHGAP29, NRN1, REEP1, SCGB2A2, SOX11, PCLO, DEGS1, OXTR, TIMM22, IFITM3, BEX3, TIMP1, ALOX5, MT1E, SPOCK1,
MT1F, MOXD1, MMP1, TFPI, JCHAIN, SPCS3, A2M, NFIB, MT1X, TYRP1, ALCAM, ATP5F1E, HAL, CASP2, GANAB, MT1HL1, TNC, SFTPA2, CPS1, ALDH1A3, ERGIC2, ABCA8, GARS1, RAD23B, PDIA3,
TUBA1A, HEY1, PHF20, IGFBP2, BLNK, TFR2, MT1H, CD302, MT1G, SPARC, USP7, LYZ, PCP4, NR2F2, PDLIM3, PALMD, SNCA, RTN1, LECT2, FLRT3, RAI14, THBS2, FHL1, TMEM254, C1orf115,
TRIM8, LGALS1, MKNK2, AQP3, MLF1, SORBS3, SFTPC, LMO2, SFXN3, DKK1, RANBP6, LRRC17, TMEM45A, ZIC1, CKAP4, GGH, GRB14, SEZ6L2, IFI44L, LMO3, PDLIM2, MAOB, ATP6V0E2, LUM, NMU,
PLIN2, NDUFB8, RELN, AFM, PDCD4, MT2A, BCHE, BPHL, AQP9, LAMP3, LTF, NVL, TFPI2, NEBL, GULP1, CDC7, CADPS2, ATP5MC2, ANO10, HBB, PPBP, FAM234B, GRAMD1C, PKIA, C1orf54,
CD36, NHS, TRPS1, AQP1, DCPS, BANK1, ACP2, SH3BGR, SH3BGRL, SELL, MSX1, VIM, RPN2, CRK, TAPBP, GOLM1, TUBB2A, CHI3L2, ECI2, NUCKS1, SLC2A10, DIRAS3, CALML5, KRT10, COL3A1,
ITPRID2, SOBP, NME4, FCER1A, LRIG1, CRABP1, PCYOX1L, PRSS8, PSMA7, LCP1, PDGFC, CCL21, GTF3A, HELLS, ITIH3, CYB5R2, ZNF512B, HMGA1, C1RL, TARP, CLU, SEMA5A, ERGIC3, PRAME, LYVE1,
KRT2, CPVL, FUS, SCGB1A1, PRKACB, TMED9, SIRT3, KCNS3, SYCP2, CTBS, ARG1, APMAP, SYT17, ZFP36L1, RNF167, LRIF1, SPAG16, SFTPB, BNIP3, FMO3, SUCLG2, IFIT1, AIF1, SEPTIN6, TOP1,
TBC1D19, WBP1L, MT1M, CYP4B1, APOD, HPF1, ZNF281, ORAI3, FSTL1, GABARAPL1, ACOX3, PITX3, ZNF91, FN1, PTPN3, DHTKD1, LPAR1, CCDC47, GATM, CEP70, GTF2H2B, SLC35G2, H1-0, RUBCNL, ARHGAP6,
PTPRZ1, C5AR1, ZNF623, ARHGAP15, TMBIM6, CBR3, IFI44, MCUR1, KMO, CYBRD1, MYBL1, RTN2, CAMTA1, TSPAN7, SCGB2A1, SCARB2, SRPX, SV2A, SELENOP, RGL2, CP, SCRG1, DCHS1, GEM, FABP7

Gene set: TREML1
triggering receptor expressed on myeloid cells-like 1. This gene encodes a member of the triggering receptor expressed on myeloid cells-like (TREM) family. The encoded protein is a type 1 single Ig domain orphan receptor localized to the alpha-granule membranes of platelets. The encoded protein is involved in platelet aggregation, inflammation, and cellular activation and has been linked to Gray platelet syndrome. Alternative splicing results in multiple transcript variants [provided by RefSeq, Nov 2012] (NCBI Entrez Gene Database, 340205)
Link: https://ncbi.nlm.nih.gov/gene/340205
